Organism: Homo sapiens
Source: Harmonizome dataset CM4AI KOLF21J CRISPRi Gene Perturbation Atlas
Set type: gene perturbation
Association: gene-gene perturbation associations by differential expression of gene A following perturbation of gene B
Measurement: gene expression by RNA-seq

Increased expression (225):
KCNG2, VWA5B1, SCN2A, CRB1, FOXA2, MITF, HORMAD2, PKD1L1, TBX15, RASSF10, CLEC19A, NR1H4, HTR6, CLIP4, GAPDHS, LCAT, ZNF98, KLHL35, NTRK1, FER1L6, GJA5, RNF17, C7orf25, C8orf48, SH2D7,
GJB1, BHLHE40, NOTUM, TNFRSF9, PSCA, C16orf86, DPPA5, PNOC, CRYGB, TPPP, TNFSF9, ASMT, SUSD2, UCP3, AIFM3, CD300A, MSC, TNFSF10, VAMP5, LYNX1, HCRTR2, ARHGEF15, SLC5A11, SLC22A7, SPMIP9,
GBP4, SPRR2G, TMPRSS6, NEURL1, ENKUR, BDKRB1, MYPN, REP15, PARVG, HSH2D, SPATS1, H2BC1, CIMIP7, SYT15B, CFAP73, TENT5D, CIROP, CCDC163, GK3, MATCAP2, LRRC51, ODAD1, C4orf50, TUBA4B, BEST3,
SCIMP, GZMM, OVOL3, CACNA1S, NPIPB9, TMEM236, NR1I3, IDO2, CD79A, COL6A6, CFAP45, AMY2A, TAS1R2, DDTL, SPAG4, S100B, SPDYC, PIWIL3, SPARCL1, PLEKHD1, C1QTNF9, SCN7A, OR8D4, ABCA12, NLRC5,
HSD17B13, KLHL1, DCLK3, KLF1, TBC1D10C, SLC32A1, HMGCS1, HAVCR1, NLRC3, SMKR1, DNAJC22, SULT2B1, RORC, COL11A2, TBPL2, EBF4, SEMG1, TSNAXIP1, EREG, POU2AF1, BAHCC1, ANKFN1, PCSK1, FKBP1B, TTC29,
STRC, SGSM3, GOLGA8R, LRRC26, PHOX2A, ART1, CCNA1, ABLIM3, P2RY13, KLK14, KLK11, TEX12, FBXL22, INCA1, CLEC4A, SH2D1A, KLHL10, MFSD6L, AHSG, CLPSL1, TICAM1, APOA1, IRX5, REEP1, SPTLC3,
CD226, KCNH3, IFITM10, ZPLD1, SPDYE2B, ANXA9, HEPACAM, CPTP, FAM9B, MAFA, DDX4, NUTM2D, TPH1, CAMK1G, PRSS41, KRTAP13-4, PVALB, AMER3, RPLP0, ZNF536, TAMALIN, TRIM17, ZNF445, HSD17B3, GDA,
NELL1, RPS6KA4, NR6A1, RFC2, SESN1, GNPTAB, DDX6, CXCL6, PRSS8, JPH2, ANGPTL7, SLC66A1, ZNF333, B4GALT7, SNX27, SLCO1A2, GMPS, PF4, CRYGN, GTF2B, TMEM272, F8, PPP2R3A, CHST4, ZNF862,
ANKMY1, ANK2, TMEM256, BCLAF1, ZNF280C, TAF1, HSD17B4, HAUS4, HSP90AB1, SRF, MTHFS, MBD2, MRPS15, ARRDC3, POLDIP3, RTN2, ADSS2, TSPAN4, LACTB, KLHL26, NDN, AFG2A, HDAC11, NANP, CHSY3

Decreased expression (99):
PRR15 GAL3ST1 FOXD3 KLRB1 BMP4 PARD6A SRCIN1 TSC22D4 NMI MAZ GPRIN1 KCNJ10 BMP8A FGF18 SAP25 CCR10 CBFA2T3 RASA4B NKD2 PRODH ADGRE5 AKAP14 ADAMTS9 BTN3A3 SFTPD
PLCXD3 KISS1R DPYD TMIGD3 SSC5D ZNF599 RELT DUSP13B B4GALNT3 INPP1 TYMP ALX3 SPMIP3 GPR146 PYY STMN2 ABTB2 CD177 BMX C3 RUMY1 LSMEM1 SPATC1 GSG1L KCNK6
HMG20A DDX43 C19orf18 SMARCD2 ATP2C2 FLT4 SMIM10L2A TXN2 KIAA0930 TSPAN6 SAFB2 ZNF256 VASN BCAR3 DUSP3 AUNIP KCTD1 COL10A1 EDNRA ASPNAT SOS1 TMEM167B RAB33B RNLS PILRB
CD72 NLN LYRM1 ZFAND3 ABHD14B KLB FAM53A CTDSP1 GIPC2 CHODL SELENOH DAPK3 SHISA5 NDUFAF8 TRIM8 ARMC2 RASSF3 PFKFB4 COBL UBE2S MDFIC GUCY1A2 CTDP1 NAPA

Set: TMEM175
transmembrane protein 175.  (NCBI Entrez Gene Database, 84286)
